Gene set: SYK druginhibition human GSE43510 sample 2072
Species: Homo sapiens
Database: Enrichr library Gene Perturbations from GEO
Study: GSE43510
Set type: genes differentially expressed after knockdown, knockout, mutation or overexpression of the named gene
Resource: http://www.ncbi.nlm.nih.gov/geo/

Up-regulated or higher (321):
AGO4, HBP1, UBALD2, SATB2, CASD1, EDEM1, ZNF792, CDK13, PAN3-AS1, JMJD1C, KLHL5, SECISBP2L, TJP2, NBR1, SLC38A2, VAMP4, AP1AR, OTUD1, SPATA7, TAPT1, PCDH9, ZNF439, TMX4, ATL1, NUDT13,
PCMTD1, CLEC2D, PLA2G15, CARF, PIK3CA, BCL7A, NEK2, GUCD1, NUAK2, TLE4, TMUB2, PNRC1, RNFT2, GMFG, CREB3L4, PDE4B, GCSAM, FBXO8, ALPK1, CDK19, CEP120, CREBRF, EHD1, VWA8, NEK7,
GANC, SENP8, ANO6, ITM2B, ANKRD36BP2, YPEL1, SCPEP1, FRAT1, MARF1, CYB5D2, C16orf54, LPP, IL10RA, ST8SIA4, ANKRA2, GKAP1, CCDC85A, JAK1, PLXNC1, FBXO30, BRIP1, RASSF6, SLC25A40, MINDY2, ZBED8,
CENPBD1P, GRAMD1C, SOS2, VLDLR, FANCG, GNG7, CEP128, PCGF5, ZC3H6, SGMS1, CILK1, DNMT3B, TRIM22, TMEM107, CYS1, SLC25A27, HOTAIRM1, HRK, USP9Y, IL16, CDKN1B, RNFT1, DMTF1, KCTD7, SLC6A16,
TMEM263, FCRL1, YIPF1, TEP1, SGK1, AICDA, NPHP3, MIR9-2, ATOSA, OAS1, VPREB1, NCK2, E2F7, MYBL1, GADD45A, TMEM156, MIS18BP1, BAZ2B, RICTOR, EVI2B, SLC30A4, PCTP, TP53INP1, NT5C2, FCMR,
LIN54, KLHDC2, MXD3, MAP4K5, GLCCI1, SAV1, FBXO43, CCNDBP1, CD69, ASPM, H1-10, ARID2, EID2B, PRKACB, LXN, CSNK1G3, EZR, IL10RB, KIF14, DSN1, CBLB, CXCR4, ZDBF2, SUGCT, STARD9,
B3GLCT, CHPT1, PTGER4, HERPUD2, KLHL24, KLHL2, HMMR, FAM3C, LRRK2, TMPRSS15, FUCA1, KIFBP, HLA-DMB, FBXO15, CITED2, ENPP3, PNPLA8, RRM2B, SDCBP, SLC35E3, PBXIP1, STXBP6, FOXP1, TSPAN31, TRIM55,
COQ10A, CEP19, SDR16C5, TMEM154, PIM1, SNX2, SYTL2, DRC10, POU4F1, TMEM140, AIM2, CCDC28A, KANSL1-AS1, HCG27, RCSD1, LRRC57, SLC44A2, KBTBD3, SMAP2, PBLD, OGA, ZNF608, IFT57, PAN2, CCDC112,
MME, USP53, ZSCAN16, DEPDC1B, CPEB3, SLC18B1, KHNYN, CYTIP, SANBR, RHOH, SESN1, DEPDC1, RUFY3, BBS2, TMEM131, LRRTM4, FBLN5, MARCHF1, CDC25C, SAMTOR, TAGAP, AHSA2P, LMO4, FCHO2, ATM,
SOX2-OT, TNFSF10, OGFRL1, BBS12, BRD8, RIMKLB, BTG1, SEC14L1, CNOT6L, YPEL5, CREB5, STIM2, GPR19, PAPSS1, ZNF101, TMT1A, NUMB, LYPLAL1, PLAG1, PLEKHA8P1, BBS4, LOC101930059, ZNF831, CCNB2, ARLN,
SHOX2, TESK2, PHYH, CCDC122, DERA, ING4, IRF2, YPEL3, CTBS, WASHC4, KCNMB2, RGS1, RESF1, ENTPD4, BNIP3L, SYT17, EFHC1, FAM241A, TIPE1, UBAC2-AS1, MBNL2, TXLNB, EVI2A, CCDC121, BACH2,
POLH, GPR137C, RMI2, LINC00324, ITPR1, YPEL2, FAM161A, RAPGEF2, IFIT2, TUT7, CCNG2, CTDSP2, ASB16-AS1, MTM1, CHST2, CEP126, RPS6KA5, TTC39C, ADAM28, ETFRF1, DHTKD1, COBLL1, SAMD9, RWDD2A, CLGN,
SESN3, LTB, PEG10, PDCD4, SAMD12, HEATR5A, SGCE, TRIM52, CEP135, CHST15, HECA, EIF2AK3, B4GALT6, CREBL2, TANK, ALDH6A1, PRDM15, KANK2, KDM7A, ZBTB18, BLCAP

Down-regulated or lower (279):
ACACA AEN AK2 AKAP19 AMPD2 ARHGEF3 ARRDC4 ATAD3A ATAD3B BCAR3 BEND3 BRIX1 BYSL C11orf24 C8orf33 CAMP CBFA2T3 CCDC86 CD180 CD1A CD1C CD22 CD247 CD320 CD48
CD72 CHCHD4 CHI3L2 CKAP4 CLUH CMPK2 COA7 COL23A1 CR2 CSK CSRNP3 CTSC CTU2 DCN DCTPP1 DCUN1D5 DDIT4 DDN DDX10 DDX18 DDX21 DHCR24 DHCR7 DHX37 DKC1
DNAJC2 DOK3 DPH2 DTX3L DUSP2 DUSP5 DUSP7 EIF2B3 ELOVL6 ENDOU ESF1 ETF1 ETS2 F12 FCGR2B FCRLB FKBP4 FNDC1 GALNT3 GCNT2 GEMIN5 GM2A GPATCH4 GPD1L GPR82
GRPEL1 GTPBP4 HECW2 HES1 HK2 HMGCS1 HSPA5 HTR3A HVCN1 ICAM2 IER2 IFI30 IFRD2 IL21R IMPDH1 INKA1 IQSEC1 ISG20L2 ITGAL ITGB2 ITGB7 KBTBD11 KCNK12 KCNN3 KIAA0930
KLF10 KMO KREMEN2 LAT2 LCK LIMA1 LINC00487 LINC02909 LPCAT1 LRP8 LRRC32 LSS LTV1 LYAR LYL1 LYSMD2 MACC1 MAK16 MANF MCOLN2 MIMS1 MIR17 MIX23 MPEG1 MPV17L2
MRPS23 MRTO4 MS4A1 MSMO1 MYBBP1A MYC NAPSB NDUFAF4 NEK6 NEXN NIFK NIP7 NLN NLRP11 NLRP4 NOL10 NOLC1 NOP16 NOP2 NSDHL NUFIP1 PA2G4 PAG1 PAK1IP1 PALD1
PARP9 PDCD11 PDCD2L PDE9A PDSS1 PDZRN4 PEA15 PHB1 PITX1 PLD6 PLEK PLEKHF2 PMEPA1 PNO1 PNP PNPT1 PODXL POLR1A POLR1B POLR1C POLR3G POU2F2 PPARGC1B PPIF PPRC1
PRKCD PSMA5 PTGS1 PTRH2 PUM3 PUS1 PUS7 RAB33A RABEPK RAC2 RCL1 RFESD RGS16 RHEX RIOK1 RIOX2 RPF2 RPL37A RPP40 RRP15 RRP1B RRP9 RRS1 SARM1 SCARB1
SCD SCFD2 SCO2 SDF2L1 SERPINA9 SIAH2 SLC15A3 SLC16A1 SLC16A6 SLC25A19 SLC25A32 SLC25A43 SLC2A6 SLC39A11 SLC39A8 SLC3A2 SLC5A6 SLC7A5 SLC7A7 SLCO4A1 SNHG15 SNX22 SPIB SPON2 SPP1
SQLE SRFBP1 SRPRB ST6GALNAC4 ST8SIA5 STOM SUPV3L1 SURF6 SYNGR2 TBC1D30 TFEB THY1 TIMM44 TIMM8A TLR10 TMEM130 TMEM200A TMEM255A TNFSF9 TNS3 TOR4A TRAF4 TRMT1 TRMT6 TSEN54
TSR1 TTLL12 TWNK UBE2E2 UBXN8 URB2 USP36 UTP14A UTP15 UTP20 UTP25 UTP4 VASP VAV1 WDR3 WDR36 WDR43 WDR46 WDR74 YRDC ZBTB2 ZNF232 ZNF296 ZNF331 ZNF485
ZNF57 ZNF593 ZNRF3 ZPBP2
